Organism: Homo sapiens
Source: Enrichr library Gene Perturbations from GEO
Set type: genes differentially expressed after knockdown, knockout, mutation or overexpression of the named gene
Resource: http://www.ncbi.nlm.nih.gov/geo/

Up-regulated or higher (255):
JAG1 ADAMTS1 GADD45A GJB2 TUBB6 SERPINB1 SNRPN RRBP1 PGM3 ROMO1 THBS1 ISG15 AKAP12 PLXNA1 MICAL2 GSPT2 HAS3 PLAU PRSS2 POLR3F GNA15 MAOA ADRM1 XRN2 PCSK9
SH2B3 NUDT11 PMAIP1 THY1 CDKN2A TINAGL1 KRT6B NT5DC2 SRPX MTSS1 FKBP11 SPHK1 ARHGDIB TTPAL TRAM2 TFPI2 PTHLH COL17A1 CCND2 ARID3B TGFA CYP27B1 ISG20 PROCR SLC31A2
RTTN IL13RA2 RPS6KA4 NIBAN1 FAM217B CSF3 GJA1 APOBEC3G NXN CCN1 FRMD4A CTNNBL1 LIPG ARHGEF35 PTPN1 DPYSL3 TBC1D2 EFNB1 MIR646HG KIZ ELOVL4 TSPAN5 FGFBP1 SNAR-A1 ZNF219
RAB31 MMP1 LIMA1 NXT1 HS3ST1 AFAP1L2 CSRP2 ARHGAP22 FST WNT7A IFIT1 SNRPB2 ULBP2 KRT6C TCEAL8 HES2 TOMM34 IGFBP7 CCN6 HOXB2 SFTA1P PRSS23 SLC35G2 ALDH1A3 RPS23
MT1F FBN2 ERAP2 ST6GALNAC5 TCEAL3 BMP2 MT1G MFNG KRT17 E2F7 MARCHF4 FLI1 CYGB FOXD1 PNPLA6 P3H4 DNTTIP1 SH3TC1 HCLS1 LPXN SHROOM2 TPX2 KDELR3 SLC35E3 SLC4A11
TPST2 ANXA10 KCTD10 TRNP1 RGS2 SOCS2 SNCA PRNP DLL1 ABCC4 BCAT1 AURKA ARL4C CMTM7 IRS1 MANCR CEMIP2 CARD10 SERINC2 AXL IL24 TNFRSF6B CTSC TP63 C1orf74
VSNL1 TCEAL9 KCTD12 INKA1 FAT2 DKK1 SLC2A3 IL1B RNASE7 SLFN11 PDLIM1 RALY LIPA IFI27 CTNNAL1 KRT14 PLP2 MAMDC2 IFITM3 ANTXR2 SLC2A6 ZBED2 NECTIN3 ARTN ST6GALNAC2
HS3ST2 FOSL1 CDA IL36G SOX15 ST3GAL5 PAK6 CIBAR1 AUTS2 HCAR1 GALNT5 IRF9 SPATS2L CNTNAP2 KRT6A IL1A HTRA1 IFIT2 SFN UCA1 ADIRF ETS2 SERPINB2 IFI6 KRT5
SPARC ATL1 SNAI2 NIPAL4 PRSS3 PLCH2 IRF6 TPST1 IFTAP IFITM2 RIN2 CAVIN3 PKP1 IFI44 ENTPD3 TAGLN3 TUBB2A ADAM19 CA12 COL7A1 SERPINB13 DCBLD2 SOX7 LRRC8A LPAR1
HELZ2 TUBB3 PGF MMP10 NRCAM RAB38 IGFL1 S100A2 F2RL1 FEZ1 RFTN1 TMEM156 MMP9 MT1X PLEK2 SYK ANXA8L1 GSTT1 ACER3 HMGA2 GSDME ITGA2 STK39 ANO1 ARMCX6
MTAP LAMA3 DKK3 RAI14 FERMT1

Down-regulated or lower (345):
ABCB6, ABCC2, ABCC3, ABLIM3, ACAA2, ACKR3, ACOX2, ACSL1, ACY1, AIF1L, AKR1B1, AKR1B10, AKR1B15, AKR1C2, AKR1C3, AKR1C4, ALDH3A1, ALDH3A2, ALDH5A1, ANGPT1, ANKRD33, ANPEP, APRT, ARHGAP32, ARID5B,
ARK2C, ARL14, ARSD, ART3, ASS1, ATOSA, ATP5MK, ATP6V0E2, ATP6V1B1, AZGP1, BAIAP2L2, BAMBI, BCKDHA, BCL6, BCO1, BGN, BICDL2, BIN1, BNIP3L, BSPRY, C1QTNF1, C5orf46, CA2, CA9, CALB2,
CAT, CCL20, CD14, CD163L1, CD70, CDC42EP4, CEACAM1, CEBPD, CELSR3, CES1, CFB, CFD, CHCHD10, CHDH, CHURC1, CITED2, CKLF, CLCA2, CLDN1, CLDN8, CLIC3, CNFN, CNKSR3, COBL, COL8A1,
COX7A1, COXFA4L3, CPVL, CRABP2, CRACDL, CRIP1, CSGALNACT1, CST6, CTSD, CTSH, CTSO, CTXN1, CXADR, CXXC5, CYB5A, CYBA, CYBRD1, CYP1A1, CYP1B1, CYP24A1, CYP26B1, CYP4X1, DBNDD1, DCN, DDIT4L,
DECR1, DECR2, DEFB1, DENND11, DENND2D, DIO2, DPP7, E2F2, ECH1, ECHDC3, ELF3, ELL3, EPDR1, EPHX1, EPOP, ERRFI1, ERVMER34-1, ETFDH, EVPL, F12, FABP4, FAM234A, FAP, FBP1, FBXL16,
FBXO32, FERMT2, FGF2, FTH1, FTH1P3, FXYD3, GABRE, GBP2, GCHFR, GCLC, GCNT3, GDF15, GDPD3, GFOD2, GLB1L2, GLRB, GLS, GNE, GPNMB, GSE1, GSTK1, H1-2, H2AJ, HBP1, HMGCS2,
HOXA10, HOXA5, HOXA9, HOXC13, HS3ST3A1, HS6ST2, HSPA1B, HTATIP2, ICA1, IDH2, IGFBP3, IL17C, IL20RB, IL6, IMMP2L, IMPA2, IRX3, IRX5, ITGB2, KCTD20, KLHL24, KLK5, KRT15, KRT24, KRT80,
KRTCAP3, KYNU, LAGE3, LAPTM4B, LCN2, LCP1, LEMD1, LGALS7B, LIMCH1, LOC644936, LOC93622, LOX, LPL, LRP3, LXN, LY6E, LYPD3, LYRM1, MAFB, MANSC1, MAP3K5, MARCKSL1, MFSD1, MGP, MGST2,
MINDY4, MIR100HG, MSLN, MSRB2, MUC1, MXD4, MYEOV, MYLIP, MYO5C, NAMPT, NAT14, NCCRP1, NCOA7, NET1, NHERF1, NINJ1, NIPSNAP1, NMB, NME3, NME4, NOA1, NOTCH3, NOX5, NPEPL1, NQO1,
NR4A2, NUP210, NUPR1, OSGIN2, OXR1, P3H2, PADI4, PAM, PAPPA, PCED1B, PCMTD1, PCOLCE2, PCSK5, PDGFC, PDK4, PDZK1IP1, PGD, PI3, PINK1, PIP, PLAAT3, PLAAT4, PLAC8, PLCXD3, PLPP2,
PLXDC2, PNLIPRP3, POGLUT3, PON2, PPP1R9A, PSCA, PTGES, PTK6, QPCT, RAB26, RAP1GAP, RARRES1, RBM47, REPIN1, RERG, RNF24, ROS1, RPL28, RRM2B, S100A4, S100A7, S100A8, S100A9, S100P, SCARNA9,
SCOC, SDCBP, SEL1L3, SEMA3C, SEMA6A, SERPINA3, SERPINB4, SERPINE2, SERPINH1, SETD6, SGPP2, SHROOM3, SLC16A14, SLC16A4, SLC16A5, SLC25A37, SLC33A2, SLC39A8, SLC6A14, SNCAIP, SPTSSA, SPTSSB, SQSTM1, SRGN, STC1,
STC2, SYNE4, TATDN1, TBL1X, TCN1, TEAD2, TENT5A, TFAM, THNSL2, TLR1, TM7SF2, TMC4, TMEM139, TMEM187, TMEM245, TMEM42, TMEM45A, TMT1A, TNFAIP2, TNFRSF11B, TNFSF9, TNS3, TRAP1, TRAPPC6A, TRIB1,
TRIB2, TRIM2, TSKU, TXNIP, TYMP, UBE2D4, UBR5, VASN, VGF, VSIG10L, WFDC2, WNT5A, XIST, YPEL3, ZDHHC4, ZFP90, ZFPM1, ZNF22, ZNF428, ZNF581

Set: ATM KD human GSE54268 sample 689
Study: GSE54268
